TUBB2A
Homo sapiens, CM4AI KOLF21J CRISPRi Gene Perturbation Atlas, Harmonizome

Up-regulated genes (249):
ADAMTSL2, ADGB, AGBL3, AGR2, AKR1B10, ALLC, ANKH, ANKRD33, ANKRD36, ANKRD61, ANO1, ANXA13, AP4S1, APOD, AQP7, ART4, ASB12, ASL, ATP8B3, BAAT, BBC3, BMAL1, BMX, BRDT, C16orf54,
C19orf67, C1QL3, C8orf74, CALHM3, CALR3, CAPN9, CARD18, CASQ1, CCL17, CCNJL, CD69, CDH5, CER1, CH25H, CHRNE, CHST5, CIB4, CLEC18A, COX6A1, CRISPLD1, CSDC2, CTAGE15, CXCL14, CXCL16, CXorf58,
CYRIA, DIRAS3, DNAAF6, DNAJC22, DPEP2, DPYSL4, EN1, ENTPD8, EPC2, EPPIN, ERICH5, ESPNL, ETV7, EXTL1, F7, FADS6, FAM228A, FAM90A26, FANK1, FBXL8, FCER1G, FOXN2, FPR1, FPR3, GAS2L2,
GDNF, GFAP, GK5, GMPS, GOLGA7, GPAT2, GPR142, GPR183, GPR22, GPR35, GSTA4, GSTT2, H1-0, H3C13, H3C14, HLF, HLX, HMBOX1, HSF4, HTR3E, IGIP, IL12B, IL12RB1, IL1R1, IL33,
IL4I1, IL9R, INPP5A, IP6K3, ISL2, KCNA6, KCNA7, KHDC3L, KLLN, KRT222, LARS1, LCN15, LGALS4, LOC114841035, LOX, LRIT3, LRRC55, LRRC73, LTK, LYZL1, MAGIX, MAP1LC3C, MAP1S, MEI4, MEIG1,
MGAM, MIA, MKRN3, MMP20, MOG, MORC1, MPL, MS4A14, MSANTD4, MUC6, MXD1, MYCBP2, MYO1A, NAA11, NACA2, NDUFA11, NIPSNAP2, NLRP1, NRROS, NTN5, NUTM2A, NXPE1, OIT3, OR2A1, OR2B6,
OR5H2, OTUD6A, OVCH1, OXSR1, P2RX3, PACS1, PAQR6, PARP3, PARVG, PAX3, PAX6, PCDHA11, PCDHB6, PDE7B, PDYN, PDZRN4, PELI3, PHOX2A, PLA1A, POU2F2, PPEF2, PRELID1, PRICKLE4, PRR18, PRRT1B,
PTCRA, QNG1, RAX, RBFOX2, RORC, RPS6, RRP7A, RXFP2, RYBP, S100A5, S100G, SALL3, SCN10A, SDS, SERHL2, SERTM1, SIGLEC16, SIX2, SLC25A31, SLC2A9, SLC30A2, SLC35G6, SLC39A12, SLC52A1, SLC6A13,
SLCO4C1, SOST, SPATA22, SPATA46, SPHK1, SPINK4, SPN, SPRED3, SPTSSB, SPX, SSTR1, ST6GALNAC2, STMND1, SURF6, TACR2, TCEA3, TERB2, TF, TGFBR1, TLE3, TMEM184A, TMEM217, TMEM276-ZFTRAF1, TMEM72, TMIGD3,
TMOD2, TNFSF10, TNFSF15, TNIP3, TOMM20, TPPP2, TRPM2, TSPAN11, TTC14, TYRP1, UGP2, UGT1A8, UPB1, USH1G, VCX, VPS26C, WDR53, WFDC13, ZAR1L, ZDHHC11B, ZEB2, ZFHX3, ZNF26, ZNF597
